Organism: Homo sapiens
Source: Harmonizome dataset LINCS L1000 CMAP Signatures of Differentially Expressed Genes for Small Molecules
Set type: small molecule perturbation
Association: gene-small molecule associations by differential expression of gene following small molecule perturbation
Measurement: gene expression by L1000 assay

Increased expression (1):
- VTCN1 (V-set domain containing T cell activation inhibitor 1)

Decreased expression (1):
- XBP1 (X-box binding protein 1)

Set: BRD-K69688083_mestinon_VCAP_24.0_h_10.0_um
